Organism: Homo sapiens
Source: Enrichr library RummaGEO DrugPerturbations 2025
Set type: genes differentially expressed after treatment with a drug or compound
Resource: https://rummageo.com/

Up-regulated or higher (30):
- WSCD1 (WSC domain sialate O sulfotransferase 1)
- ADGRB3 (adhesion G protein-coupled receptor B3)
- ADCY8 (adenylate cyclase 8)
- WNT10A (Wnt family member 10A)
- FAAH2 (fatty acid amide hydrolase 2)
- ANKRD29 (ankyrin repeat domain 29)
- MMP1 (matrix metallopeptidase 1)
- MAP3K3 (mitogen-activated protein kinase kinase kinase 3)
- LAMP1 (lysosome associated membrane protein 1)
- PTCHD4 (patched domain containing 4)
- FYCO1 (FYVE and coiled-coil domain autophagy adaptor 1)
- OAF (out at first homolog)
- ABR (ABR activator of RhoGEF and GTPase)
- ANKRD39 (ankyrin repeat domain 39)
- SVIL (supervillin)
- KLRF1 (killer cell lectin like receptor F1)
- RRAGD (Ras related GTP binding D)
- INF2 (inverted formin 2)
- SPATA18 (spermatogenesis associated 18)
- METRN (meteorin, glial cell differentiation regulator)
- TNFRSF10C (TNF receptor superfamily member 10c)
- COCH (cochlin)
- MIMS2 (mitochondrial inner membrane structural 2)
- GAMT (guanidinoacetate N-methyltransferase)
- BLVRA (biliverdin reductase A)
- FNDC4 (fibronectin type III domain containing 4)
- NAV2 (neuron navigator 2)
- TMEM255B (transmembrane protein 255B)
- PARD6G (par-6 family cell polarity regulator gamma)
- CD5 (CD5 molecule)

Down-regulated or lower (20):
A3GALT2 ADAMTS9 CD180 CDH22 CORIN DLK1 FBXO32 GFI1 IGF2 KCTD11 NPRL3 NRXN3 PARD3 RGS18 RIC3 RNF223 SLC36A2 UPK3B ZNF503 ZP4

Gene set: GSE184892 0 V 3 TREHALOSE HUMAN
Study: GSE184892
